Set: Genes Down-Regulated In Microglia Of ALS Model Mice PMID26001565
Species: Mus musculus
Database: Enrichr library HDSigDB Mouse 2021
Study: PMID:26001565
Set type: gene signatures collected for Huntington's disease research
Resource: https://www.hdinhd.org/

Genes (19):
Adgrg1, Btg2, Ccr5, Cdk5r1, Ddx5, Dock9, F11, Flt3, Msh5, Myo1a, Numb, P2ry12, P2ry13, Serpinf1, Slc13a3, Slco4a1, St3gal5, Tmem119, Tppp
